# Hif-1Alpha Aberrant Interacts Traf6 GSE155104 1

Organism: Mus musculus
Source: Enrichr library RNAseq Automatic GEO Signatures Mouse
Set type: genes differentially expressed between conditions of a GEO RNA-seq study

Up-regulated or higher (250):
Lama5 S1pr1 Edrf1 Stx2 Gm20518 Slc15a3 Myh3 Arhgap26 Defb41 Iho1 Rnf20 Gmppb Tgfb3 Cdk5rap2 Map3k5 Txlna Pcdhga2 Golm1 Rex2 Ccdc91 Col3a1 Parp8 Als2 Luzp1 Eml4
Myo18a Mgat4b Scml4 Ylpm1 Btaf1 Ahsa2 Lamc1 Dock4 Ccr2 Slc35c1 Ston2 Rbm19 Slc16a9 Trpm2 Plxnd1 Tex13b Baz1b Gli1 Fas Ank1 Pomgnt1 Casp8ap2 Eif2ak3 Cyp7b1 Afap1l2
Pop5 Ldhb Ampd2 Enpp2 Tasor2 Fjx1 L3mbtl3 Ctxn1 Tcf20 Dhx9 Dhx33 Arid5a Gxylt2 Neto2 Ggcx Adamtsl3 Plxna2 Ssh2 Tvp23a Fubp1 Mettl16 Usp10 Arsi Cep350 Slx4
Chst2 Zfp600 Pstpip2 Tspan2 Ptpn3 Arhgef7 Pip4k2b Gm16042 Gpr180 Usp37 Rps6kc1 Mdn1 Ptpn14 Nhs Ing5 Mapk11 Nol9 Nol4l 2900026A02Rik Apc Hip1 Ccar1 Trip11 Eml5 Cd200
Slit2 Orai3 Trp53bp2 Slamf8 Foxk2 Ttn Golga3 Tiam2 Sting1 Tmem54 Smyd5 Map1a Camk2a Apcdd1 Duox1 Serpinf1 Smap2 Rbm6 Mlph Prune2 Cars1 Tcf7 Pdzd8 Sertad4 Il1r1
Pogk Ccdc93 5830417I10Rik Tnfrsf21 Abca1 Aggf1 P3h1 Bptf Efcab14 Col1a1 Tcn2 Pdia4 Fzd4 Rabl6 Arhgap21 Slc30a2 Zbed4 Tsr1 Zfp251 Zbtb40 Morc2a Stim2 Mat2a Ttll4 BC034090
Zfp966 Col5a2 Hs6st1 Zfp936 Notch1 Cntnap4 Aak1 Extl1 Arap3 Lbp Etv1 Hcfc1 Fat4 Gm11427 Bcr Chrnd Utp25 Csta2 Ahsa1 Slfn9 Ccn3 Plxna1 Nfe2l1 Nav1 Cd38 Rbm15b
Aldh1a3 Amot Wdfy3 GM20678 Baz2a Myo1e Card10 Urb1 Ice1 Pde2a Nin Tgfbi Icam1 Ankrd26 Col18a1 Heg1 Zfp638 Dgkd Scaf4 Garem2 Pcdhga9 Aox1 Fyco1 Cdk13 Adgra3
Ahctf1 Rnf168 Gm29666 Nid2 Arhgap32 Gdf11 Birc6 Cd276 Ccn4 Sema6a Pdgfa Zfp980 Rorb Lck Rnf40 Ttf1 Slpi Dppa2 Plekhh2 Dnaja1 Pprc1 Mid1 Cspg4 Prokr1 Nlrc5
Trak2 Mdfi Lmtk2 Kif26b Sorcs2 Cdc25a Vegfc Xlr4b Ninl Amigo2 Ints8 Tenm3 Socs5 Camsap1 Dennd2a Nipbl Pcsk9 Tars1 Mmp28 Mapkapk5 Bltp3a Zfp978 Slc5a3 Hsph1

Down-regulated or lower (250):
Mpp2 Epm2a Pgm2 Hlf Rnf181 Klk1b14-ps Rnf217 Frat2 Sdc4 Itpk1 Galk1 Rpl27-ps3 Abhd18 Egr2 Me2 Plac8 Csrnp1 Tlcd3a Clcn3 Plod2 Socs3 Nampt Rpl13a Rbm3 Coxfa4l2
Gm7336 Anxa2 Ankrd37 Epha7 Cyb5b Klk8 Gm4518 Vdac1 Arhgap28 Abcg2 Ier2 Prkab2 S100a10 Gm14667 Rap2c Eef2 Nphs1 Selenbp1 Ampd3 Grhpr Cks2 Angptl4 Gpr146 Sema3f Gria4
Mt1 Eef2k Bsg Haghl Dusp10 Masp1 Mthfd1l Gpr35 Prl2c2 Pdk3 Agl Rps13-ps1 Pafah1b3 Tnfrsf9 Gpr15lg Ppme1 Fabp5 Ctnnal1 Cdc42ep2 H1f2 Jund Nrn1 Serpine1 Pik3cb Bnc1
Sgk1 Cnppd1 Gm12070 Plpp1 Pfkp Pfkl Hmox1 Pttg1ip Gm5621 Nxph4 Ca9 Hspb6 Dusp5 Higd1a Cdkn1b Gm10481 Ephx1 RP23-389K5.5 Pgk1 Ift46 Fgf7 Apln Herc3 Klf11 Trib1
Foxc2 Egln3 Tmem254 Sh3yl1 Mctp2 Mri1 P4ha2 Pcgf5 F3 Vim Hoga1 Ccng2 Gbe1 Ldha Wwc1 Rps12-ps3 Acp6 Il33 Ccn1 Pnrc1 Gm2451 Ostf1 Eps8l2 Rps10 Slc67a2
Jun Trappc6a Klk1b27 Adam8 Bnip3l G2e3 Gm29667 Celf2 H2bc4 Tnfsf9 Pdk1 Use1 Narf Ramp3 Ero1a Plekha2 Gys1 Aldoa Rcor2 Tiparp Btg1 Dusp1 Slc2a1 Slc37a4 Fam162a
Crebrf Hilpda Ggta1 Map2k1 Spg21 Gm4735 Arrdc3 Per1 Prelid2 Klf2 Klf6 Cdkn1a Ier3 Gm5537 Gapdh Gm4691 Rps9 Zfp36 Prkca Mgarp Ptgs2 Appl2 Gm10327 Dnajb1 Msln
Mt2 Fosl2 Sfmbt2 Gm11110 Ftl1 Ndrg1 Elovl7 Fam117b Rpl18a Ugdh Rack1 Maff Dhrs3 Rhob Alkbh5 Gm9790 Inpp4b Srgap3 Tmem50a Eno1 Ptrh1 H2ac25 2310022B05Rik Cirbp Ube2e2
Gm3200 Ciart Egln1 Cox7a2l Frmd6 Zfp395 Dnajc5 Sorbs3 Usp53 Stk24 Bbip1 Ddit4 Hadh Hpse Sertad1 Bhlhe40 Gpi1 Aire Xdh Hba-a1 Kdm4b Gm12286 Hk1 Pkm Ndufv3
Fhl2 Hba-a2 Lrrn4cl Obox3 Ppp1r3c Ak4 Acsbg1 Hif1a Pde4d Bnip3 Pgk1-rs7 Mif Mcub Hacd2 U90926 Cda Nos2 Tpi1 Sap30 Soat1 Slc2a8 Slc16a3 Pgam1 Trappc2 Mxi1

Study: GSE155104
